Organism: Homo sapiens
Source: Harmonizome dataset NIBR DRUG-seq U2OS MoA Box Gene Expression Profiles
Set type: drug perturbation
Association: gene-drug perturbation associations by differential expression of gene following drug perturbation
Measurement: gene expression by RNA-seq

Increased expression (7):
OVOL1, DDIT4, CSDE1, SLC1A6, DDOST, SF3B6, PPDPF

Decreased expression (44):
- SLC2A8 (solute carrier family 2 member 8)
- DEK (DEK proto-oncogene)
- JPT1 (Jupiter microtubule associated homolog 1)
- CCDC22 (CCC complex scaffolding subunit CCDC22)
- KRT75 (keratin 75)
- VPS35L (VPS35 endosomal protein sorting factor like)
- SMARCD3 (SWI/SNF related BAF chromatin remodeling complex subunit D3)
- CLIC3 (CLIC family member 3)
- PML (PML nuclear body scaffold)
- IMPA2 (inositol monophosphatase 2)
- ACOT8 (acyl-CoA thioesterase 8)
- MIEN1 (migration and invasion enhancer 1)
- CENPM (centromere protein M)
- BUB3 (BUB3 mitotic checkpoint protein)
- RPL8 (ribosomal protein L8)
- BIRC5 (baculoviral IAP repeat containing 5)
- PRELID3B (PRELI domain containing 3B)
- KBTBD2 (kelch repeat and BTB domain containing 2)
- EIF4G2 (eukaryotic translation initiation factor 4 gamma 2)
- DZIP1 (DAZ interacting zinc finger protein 1)
- KCNQ3 (potassium voltage-gated channel subfamily Q member 3)
- ATMIN (ATM interactor)
- KRT8 (keratin 8)
- ACKR3 (atypical chemokine receptor 3)
- MTOR (mechanistic target of rapamycin kinase)
- NME1-NME2 (NME1-NME2 readthrough)
- RFXANK (regulatory factor X associated ankyrin containing protein)
- CLPTM1L (CLPTM1 like)
- KRT18 (keratin 18)
- DHRS2 (dehydrogenase/reductase 2)
- ADCY6 (adenylate cyclase 6)
- ZNF346 (zinc finger protein 346)
- ATAD3B (ATPase family AAA domain containing 3B)
- ORC6 (origin recognition complex subunit 6)
- SMIM29 (small integral membrane protein 29)
- TGM2 (transglutaminase 2)
- DAB2IP (DAB2 interacting protein)
- MARCKSL1 (MARCKS like 1)
- C19orf73 (chromosome 19 open reading frame 73)
- CDCA8 (cell division cycle associated 8)
- B4GAT1 (beta-1,4-glucuronyltransferase 1)
- TELO2 (telomere maintenance 2)
- RPL29 (ribosomal protein L29)
- SERPINH1 (serpin family H member 1)

Gene set: AD-99-SN88_1uM
Dose=1uM, Bisindolylmaleimide I, Leucine-Rich Repeat Kinase 2 (LRRK2;Dardarin) Inhibitors;Protein Kinase C (PKC) Inhibitors;CDK4/Cyclin D1 Inhibitors targeting CCND1, CDK4, PRKCG, PRKCH, PRKCI, PRKCZ, RPS6KA1, RPS6KA2, RPS6KA3, RPS6KB2, LRRK2 (Novartis, 2396)
Link: https://pubchem.ncbi.nlm.nih.gov/compound/2396
